Organism: Homo sapiens
Source: Harmonizome dataset Tahoe Therapeutics Tahoe 100M Perturbation Atlas
Set type: drug perturbation
Association: gene-drug perturbation associations by differential expression of gene following drug perturbation
Measurement: gene expression by RNA-seq

Increased expression (100):
TXNRD1 EXT1 SLC7A11 KDM6A KMT2C EPS8 MBNL2 USP3 ZFAND3 WAC IGF2BP2 DNAJC3 IARS1 FNDC3B ANKRD11 ADAM17 RICTOR TRA2A PUM2 PDS5B GCLC TOP1 ZNF292 CCNL1 PAN3
JMJD1C TSC22D2 PTPN12 BIRC6 FAM91A1 PSME4 PCCA COG5 OGA UBR5 NCKAP1 SBF2 DSCAM ARHGAP26 HELZ LCORL FBXW7 PPP6R3 RAB3GAP1 ZFAND6 TMEM41B XPO1 SLMAP PARD3 PAWR
TES CUL3 TMEM65 PDIA3 GSK3B MKLN1 LGR4 FAM135A CHD1 NUP58 UBE2D3 RNF145 PIK3C2A MED13L USP9X ARHGEF12 YTHDC1 NSMCE2 RBM39 TCEA1 MARCHF6 USP12 NEK7 TAF1D SUCO
IPO7 AFF1 SND1 EZH2 MATR3 ZMYM2 CAMTA1 RBPJ PICALM ZNF207 GGNBP2 SPRED2 HSPA9 CDK8 SREK1 ATP13A3 HMGCS1 OGT SEL1L GFPT1 BIRC3 HIVEP2 VAPA UBN2 AGAP1

Decreased expression (100):
- AHNAK (AHNAK nucleoprotein)
- FTL (ferritin light chain)
- MYH14 (myosin heavy chain 14)
- SLC45A4 (solute carrier family 45 member 4)
- SLC12A2 (solute carrier family 12 member 2)
- ATP1B1 (ATPase Na+/K+ transporting subunit beta 1)
- KRT20 (keratin 20)
- CD55 (CD55 molecule (Cromer blood group))
- RPS3 (ribosomal protein S3)
- EZR (ezrin)
- ANXA2 (annexin A2)
- RPLP1 (ribosomal protein lateral stalk subunit P1)
- ITPKC (inositol-trisphosphate 3-kinase C)
- TPT1 (tumor protein, translationally-controlled 1)
- LMO7 (LIM domain 7)
- RPL35A (ribosomal protein L35a)
- NDRG1 (N-myc downstream regulated 1)
- CYP3A5 (cytochrome P450 family 3 subfamily A member 5)
- PGK1 (phosphoglycerate kinase 1)
- PTMA (prothymosin alpha)
- RPS8 (ribosomal protein S8)
- RPS19 (ribosomal protein S19)
- ACTN4 (actinin alpha 4)
- RPS12 (ribosomal protein S12)
- SCD (stearoyl-CoA desaturase)
- ABCC3 (ATP binding cassette subfamily C member 3)
- RPLP2 (ribosomal protein lateral stalk subunit P2)
- PLAUR (plasminogen activator, urokinase receptor)
- KRT18 (keratin 18)
- TMSB10 (thymosin beta 10)
- LYZ (lysozyme)
- NECTIN2 (nectin cell adhesion molecule 2)
- GAPDH (glyceraldehyde-3-phosphate dehydrogenase)
- ZMYND8 (zinc finger MYND-type containing 8)
- RRBP1 (ribosome binding protein 1)
- ST14 (ST14 transmembrane serine protease matriptase)
- PLOD2 (procollagen-lysine,2-oxoglutarate 5-dioxygenase 2)
- JUN (Jun proto-oncogene, AP-1 transcription factor subunit)
- LOC112694756 (uncharaterized LOC112694756)
- NAALADL2 (N-acetylated alpha-linked acidic dipeptidase like 2)
- RPL37A (ribosomal protein L37a)
- POF1B (POF1B actin binding protein)
- RPL18 (ribosomal protein L18)
- FRY (FRY microtubule binding protein)
- RPS6 (ribosomal protein S6)
- RPL19 (ribosomal protein L19)
- LDHA (lactate dehydrogenase A)
- RPL26 (ribosomal protein L26)
- TJP1 (tight junction protein 1)
- GSN (gelsolin)
- RPL31 (ribosomal protein L31)
- MYO1E (myosin IE)
- KLF3 (KLF transcription factor 3)
- RPL12 (ribosomal protein L12)
- BCAS1 (brain enriched myelin associated protein 1)
- LAMA4 (laminin subunit alpha 4)
- ARL6IP1 (ARL6 interacting reticulophagy regulator 1)
- EIF1 (eukaryotic translation initiation factor 1)
- ETV6 (ETS variant transcription factor 6)
- MMP7 (matrix metallopeptidase 7)
- RPL13A (ribosomal protein L13a)
- MAML3 (mastermind like transcriptional coactivator 3)
- MKI67 (marker of proliferation Ki-67)
- WASF2 (WASP family member 2)
- PRR5L (proline rich 5 like)
- RPS13 (ribosomal protein S13)
- PITPNC1 (phosphatidylinositol transfer protein cytoplasmic 1)
- LMNA (lamin A/C)
- SQSTM1 (sequestosome 1)
- RNF213 (ring finger protein 213)
- LAMB3 (laminin subunit beta 3)
- JUP (junction plakoglobin)
- SNTB1 (syntrophin beta 1)
- ENO1 (enolase 1)
- ITGA1 (integrin subunit alpha 1)
- RPS27A (ribosomal protein S27a)
- RPLP0 (ribosomal protein lateral stalk subunit P0)
- FAT1 (FAT atypical cadherin 1)
- ACTG1 (actin gamma 1)
- RPL27A (ribosomal protein L27a)
- KRT8 (keratin 8)
- KRT19 (keratin 19)
- TMC5 (transmembrane channel like 5)
- PTPRK (protein tyrosine phosphatase receptor type K)
- EGR1 (early growth response 1)
- BPTF (bromodomain PHD finger transcription factor)
- NIBAN2 (niban apoptosis regulator 2)
- TPI1 (triosephosphate isomerase 1)
- PTPRF (protein tyrosine phosphatase receptor type F)
- TRIB1 (tribbles pseudokinase 1)
- CBL (Cbl proto-oncogene)
- INPP4B (inositol polyphosphate-4-phosphatase type II B)
- IQGAP1 (IQ motif containing GTPase activating protein 1)
- ZBTB20 (zinc finger and BTB domain containing 20)
- NPC1 (NPC intracellular cholesterol transporter 1)
- CTBP2 (C-terminal binding protein 2)
- SERPINA1 (serpin family A member 1)
- SULT2B1 (sulfotransferase family 2B member 1)
- BAIAP2L1 (BAR/IMD domain containing adaptor protein 2 like 1)
- RPL23 (ribosomal protein L23)

Set: Doxycycline (monohydrate)_HT-29
Doxycycline (monohydrate) perturbation in HT-29 cell line (Tahoe Therapeutics)
